Bosentan (hydrate)_KATO III
Homo sapiens, Harmonizome dataset Tahoe Therapeutics Tahoe 100M Perturbation Atlas

Bosentan (hydrate) perturbation in KATO III cell line (Tahoe Therapeutics)

Set type: drug perturbation
Association: gene-drug perturbation associations by differential expression of gene following drug perturbation
Measurement: gene expression by RNA-seq

Increased expression (100):
GOLGA4, FAM13A, AKAP9, TMF1, TCEA1, HELZ, AVL9, ESYT2, ZNF292, CLINT1, RPL21, NUS1, SLC35A3, SRP54, SEC63, SNX13, SKIC3, YPEL5, CEP57, RNF145, KCNIP4, SUCO, BTAF1, ERO1A, TMEM39A,
PGM3, CCDC186, UBQLN1, MMAB, UACA, GALNT3, NBAS, NUP58, CAPZA2, SLC31A1, ARRDC3, COG6, DIS3, SLK, PPFIBP1, CSTB, SBDS, CALCOCO2, BCLAF1, RNMT, SPTY2D1, ESCO1, ZRSR2, ALPK1, MIMS1,
HILPDA, NKTR, MBOAT2, RAB18, RPS7, WDR48, USPL1, DNAJC25, TP53BP1, PTEN, UBXN7, MSMO1, CIRSR, RB1CC1, AGR3, KLHDC10, TPR, PNN, GBE1, STK17B, ADAM17, AKAP12, ZCCHC17, UBA6, PTPRR,
CFAP36, DHX40, VIRMA, CCPG1, CPAP, SIAH1, LYSMD3, THOC1, MYADM, UBA5, CKAP2L, FTH1, KMT2E, NUCB2, CREBRF, UBE2E2, POFUT2, COPB1, ZMYM6, C1GALT1, MINDY3, KDM2A, POLR2B, GPATCH11, ZNF654

Decreased expression (100):
FGFR2 CTNNB1 HSPA5 GMDS TMSB10 GAPDH LMO7 EMP1 ANXA2 HSP90B1 CEMIP AHNAK ACTN4 TPT1 PTMA FLNB CALR SPTBN1 PDIA4 KRT8 TMC5 EZR UBC MAML2 CEACAM6
CEACAM5 B2M BCL2L1 H1-0 FAT1 HNRNPA2B1 P4HB RNF213 NPSR1 TM4SF1 ATF7IP2 SEPTIN9 PKM ARL6IP1 ASPH GPRC5A ITGA6 EPCAM RPS27A CD55 APLP2 NEDD4L PTPRK RUNX1 MCU
CTNND1 MYOF AGAP1 CMIP LOC112694756 SLC2A1 HSP90AA1 ITGA2 RPL23 SLC38A2 MYH9 EHBP1 PGK1 ST14 KRT18 MYO1E RPS3 ANKRD11 CTBP2 AHR VMP1 S100A10 ATP1B1 TNFRSF21 PRKCA
RAB7A HLA-E SLC20A2 DOCK5 EIF4A2 GNAS CANX IMMP2L ACTG1 ENO1 PLEC PABPC1 CUX1 HLA-A CD2AP PTPRN2 ITGB4 IFI6 VCL YWHAZ TPM4 STAT1 UBASH3B KRT7 FBXO11
